Organism: Homo sapiens
Source: Enrichr library L1000 Kinase and GPCR Perturbations
Set type: genes differentially expressed after knockdown, knockout, mutation or overexpression of the named gene
Resource: https://clue.io/

Up-regulated or higher (300):
ABCC8, ABCC9, ACKR2, ACTL6B, ACTR6, ADAM11, ADAM20, ADAM30, ADAMTS12, ADPRH, AFF4, AFTPH, ALPG, AMELX, AP1G2, APEX1, APOL5, APOOL, ARHGEF15, ATG2B, AVPR2, B4GALT1, BAZ2A, BBS7, BCAT2,
BMP3, BPY2, C14ORF56, C2CD5, C2orf42, CA7, CACNA1B, CACNA1F, CARD14, CCDC33, CCDC82, CDH20, CDH9, CDKL5, CDON, CEP290, CHMP4A, CHRNA6, CHRNB3, CMA1, CMKLR1, CNTLN, COX6A1, CPS1-IT1, CRYBB1,
CRYBG2, CSF1, CTAGE11P, CTC1, CYP19A1, CYP2U1, CYP7B1, DEPP1, DHX57, DICER1, DNAJC28, DOCK6, DOP1A, DYRK1B, EDNRB, EEA1, EIF4A3, EML2, EOLA2, ERICH1, ERP29, ESRRB, ETV3, EVI5, FAM76A,
FBXL4, FBXW10B, FDPS, FERRY3, FGF4, FGFR3, FIP1L1, FLJ20712, FUT9, GABRQ, GATB, GDAP2, GGA3, GIN1, GK2, GM2A, GNRH1, GOLGA6A, GPATCH1, GPR31, GPR39, GPR85, GPX4, GRID2, GRIN2C,
GSTK1, GTPBP10, GUCY2D, HCRTR2, HMGB1, HNF1A, HNRNPA1, HNRNPA2B1, HPS1, HPSE2, HRH2, HYDIN, IFNA21, IFT27, IFT46, IL12A, IL36A, IMP3, IQCH, IQSEC2, KCNA1, KCNJ14, KIAA0087, KIR2DL3, KLF15,
KLHL35, KRT18, KRT8, KRTAP1-3, L3MBTL1, LAMA1, LARP4B, LARP7, LCMT2, LCOR, LINC01558, LMAN2, LOC100130331, LOC100131825, LOC284244, LOC730227, LRCH4, LRP2BP, LTC4S, MAP1A, MAPKAPK5-AS1, MBNL3, MBTPS2, MED7, MKS1,
MLL4, MR1, MRPS18C, MT1X, MTERF1, MTRF1, MVK, MYEF2, MYO3A, NACA, NEU3, NFATC4, NFX1, NGDN, NHLH1, NPY6RP, NR2F6, NR5A2, NUDT6, NUDT7, NXF1, OAS2, OCEL1, OGFOD2, OR10J1,
OR11A1, OR7A17, OR7C1, OR7E156P, OR7E24, OSBPL7, OVOL1, OXA1L, P2RY4, PANK3, PARP3, PBOV1, PCDH11X, PCDHGB5, PDCD6, PDE6A, PDIA2, PEF1, PHEX, PIN1P1, PIWIL2, PLA2G6, PLA2R1, PNPLA4, POLR2A,
POM121L2, PPARD, PPIA, PPP4R2, PPP5C, PRAMEF12, PRCC, PRKACG, PRPF18, PSME1, PTPRB, PUS7L, RAB40A, RAN, RASAL2, RASGRF1, RASSF9, RBM19, RBM42, RHBG, RIMS2, RPA4, RPL10, RPL17, RPL18,
RPL23AP53, RPL29, RPL4, RPS8, SCAND1, SCGN, SCN8A, SDC1, SEC22A, SETDB1, SFT2D2, SH2B1, SIK2, SIRT7, SLC16A10, SLC16A2, SLC22A13, SLC24A2, SLC25A3, SLC35A2, SLC38A7, SLC39A9, SLC6A2, SLIT3, SOCS3,
SP2, SPEF1, SPTBN5, SSX5, STAM2, STARD8, STX1A, SYNGR4, SZT2, TADA2A, TAF1, TBCD, TCL6, TDG, TEX13B, THNSL1, THOC1, TIAL1, TMEM127, TMLHE, TMPRSS6, TNK1, TNR, TNS2, TNXB,
TOX4, TPT1, TREH, TREML2, TRPV5, TTLL5, TUBA1A, TUSC2, UBE4A, UCP1, USP2, VEGFC, VENTX, VRK3, VWA7, WARS2, WDR55, XIAP, XYLB, ZCCHC4, ZNF224, ZNF225, ZNF280D, ZNF780B, ZNF839

Down-regulated or lower (300):
ACTB, ADAM19, ADAMTS20, ADGRE3, ADH5, AGO4, ALDOAP2, ALX3, ANGEL1, ANKRD36BP2, AP3S2, ARHGEF4, ART1, ASIC4, ATP1B4, ATP2B3, ATP5F1E, B3GAT3, BAP1, BCL2, BRD3OS, BRSK2, BTF3, BTN2A3P, C13ORF41,
C1orf216, C3orf18, CA1, CABP5, CACFD1, CACNB1, CACNG5, CAMK2A, CASS4, CBFB, CCDC28B, CCDC30, CCDC57, CCDC91, CCNK, CDC14A, CDH12, CDH8, CEP41, CERNA1, CHRNA2, CHSY1, CIB2, CNGB1, CORT,
CRCP, CSNK1G1, CSNK1G2, CTCF, CYRIB, CYSLTR1, DENND6B, DGCR5, DIAPH1, DKFZP434C153, DLX2, DLX4, DMC1, DMP1, DOCK5, DOLPP1, DRICH1, DSTYK, EEF2, EIF3E, EIF4G2, ENTR1, ERC2-IT1, F2RL2, F2RL3,
FBXO11, FCN2, FETUB, FGF22, FLT4, FTSJ3, FZD9, FZR1, GABARAPL3, GARNL3, GAS8-AS1, GCGR, GCNT4, GDF15, GLI2, GLP1R, GLRA2, GMCL1, GML, GNAS, GNL1, GNPDA1, GOLGA8G, GP5, GPATCH4,
GPR107, GPR135, GPR45, GRIP2, GSK3A, GUCA1B, H2BC15, H4C6, HAUS3, HCRTR1, HMGN4, HNRNPA3P1, HPCAL4, HRH4, IAPP, IBA57, ID2B, IDI2-AS1, IFNA2, IGHG1, INVS, IPPK, ITGB1, KCMF1, KCNA4,
KCNAB3, KCNJ5, KDSR, KNL1, KRT37, LMX1B, LOC100505960, LOC100508797, LOC145678, LOC51145, LOC57399, LPAR4, LRRC59, LSM14A, LY6G5C, LY6G6E, MACROH2A2, MAML3, MAPK11, MBOAT7, MCF2, MCM3AP, MIF, MLNR, MMP20,
MPL, MS4A2, MSL2, MYCNOS, MYOZ3, NAA35, NAG18, NCR2, NHEJ1, NLGN3, NOL11, NPHP1, NPVF, NUP188, NXPH4, OAZ1, OR12D3, OR1F2P, OR2B2, OR7C2, OXT, PAK2, PAPOLG, PAX3, PCBP3,
PCDH11Y, PCDHB17P, PCDHB8, PCDHGB6, PCDHGC3, PDE6H, PDS5A, PF4V1, PHC3, PIK3CG, PKM, POLG, POLH, POLRMT, PPEF2, PPM1F, PPP1R2, PPP1R3A, PRDM9, PREX2, PRKACA, PRKAR1B, PRPF4, PSMC5, PSPN,
PTGES2, PTPA, R3HDM1, RAB8A, RAVER2, REL, RNF122, RPL13, RPL35, RRN3, RRP1B, RTEL1, SBF1, SBSPON, SCAND2P, SCNN1D, SET, SFXN1, SGCA, SIGLEC8, SIRPB1, SLC15A1, SLC25A21, SLC28A2, SLC2A11,
SLC2A8, SLC38A12, SLC4A7, SLC5A5, SLC67A2, SMARCD1, SMIM2, SNTG2, SOS2, SPAM1, SPECC1L, SPG21, SPO11, SPOUT1, STK39, STMN3, STRN, SYDE1, SYN3, TAAR5, TADA3, TAL1, TAS2R16, TAS2R7, TBC1D1,
TBC1D29P, TBX1, TBX6, TCF3, TEX13A, TGFB1, TGIF2, TGOLN2, THPO, TIMCC, TM9SF3, TMED10, TNFRSF10C, TNNI3K, TOR3A, TPI1, TRAPPC9, TRIM15, TRO, TRPM6, TSPAN2, TSPY1, TTTY2, TUBB1, TXK,
UBA52, UBE2D4, UBE2J1, USP22, VCPIP1, VGLL4, VHL, XPNPEP1, YWHAE, ZDHHC4, ZFP64, ZIC4, ZNF197, ZNF235, ZNF362, ZNF440, ZNF484, ZNF613, ZNF639, ZNF667, ZNF696, ZNF80, ZNF821, ZSCAN12, ZZEF1

Gene list: PTGER4 knockdown 96h MCF7
